Gene set: MGS211 Human myotube hiPSCs v myoblasts GSE43183
Species: Homo sapiens
Database: Enrichr library SysMyo Muscle Gene Sets
Study: GSE43183
Set type: genes differentially expressed in disease samples or models against controls
Resource: http://sys-myo.rhcloud.com/

Up-regulated or higher (300):
A2M, ABCC9, ACKR3, ADCY2, ADGRL2, ADGRL3, AFF3, ALDH2, ALX1, ANGPT2, ANKRD6, ANO5, ANOS1, ANXA3, ASB4, ASXL3, B3GALT1, B4GALT6, BAMBI, BEX1, BEX4, BMP7, BRINP1, CA14, CA2,
CA3, CACHD1, CADM1, CADM2, CALB2, CAPN6, CCDC8, CCL2, CCND2, CD36, CDH1, CDH10, CDH3, CDH6, CECR2, CEMIP2, CENPV, CHMP4C, CHN2, CIMAP3, CLDN4, CLDN6, CLDN7, CLSTN2, CLTRN,
CNKSR2, CNN1, CNTN6, CPNE8, CPVL, CRABP2, CRISPLD1, CRMP1, CXADR, CXCL14, CXCR4, CXXC4, CYB5R2, CYFIP2, CYSLTR2, CYYR1, DAB1, DACH1, DCDC2, DCX, DLK1, DOCK8, DOK5, DPP10, DPPA4,
DPYSL5, DSC2, DSG2, DSP, E2F5, EDN1, EGLN3, ELAPOR2, ELFN1, ELMO1, EPB41, EPB41L3, EPB41L4A, EPCAM, ESRP1, EYA4, F11R, F2RL1, FAM20A, FAT3, FBN2, FGFR2, FIGNL2, FLRT3, FLT1,
FRAS1, FREM2, FRG1BP, FXYD6, FZD3, GABRB3, GAL, GATA3, GCNT2, GCNT4, GJA5, GJD2, GNAL, GPC3, GPC4, GPR37, GPR50, GRID2, GRIP1, GRPR, HAPLN1, HMCN1, HMGA2, HS6ST2, HUNK,
IGFBP2, IGSF11, IL17RD, IQGAP2, ISYNA1, ITGA2, ITGA9, ITM2A, JAKMIP2, JPH1, KIAA1671, KIF1A, KLK6, KRT18, KRT19, KRT8, LAMA1, LCP1, LGALSL, LGI1, LIN28A, LIN28B, LITAF, LOC440173, LRATD2,
LRCH2, LRP2, LRRN1, LYN, LYPD1, MAL2, MARK1, MARVELD2, MED12L, MOB3B, MPZL3, MSI1, MSX2, MYCN, MYH7, MYOT, NAALAD2, NAP1L3, NCALD, NEBL, NEFL, NEFM, NELL2, NETO1, NKAIN1,
NKAIN4, NLGN4X, NLRP2, NNAT, NOX4, NPPB, NPY6RP, NR6A1, NRK, NUAK2, OCLN, OTX2, P3H2, PAK3, PAPPA, PARM1, PBX1, PCDHA10, PCDHA12, PCDHB2, PCDHB3, PCDHGA10, PCDHGB4, PCDHGB6, PCDHGB7,
PCYT1B, PDK3, PERP, PGBD5, PGM5, PKP2, PLCB1, PLXNA2, PNPLA4, PPFIBP2, PPM1L, PRKAR2B, PROM1, PROX1, PRR32, PRSS12, PRSS8, PRTG, PRXL2A, PTPN13, PTPRD, PVALB, RASGEF1B, RASGRF2, RAVER2,
RELN, RFTN2, RGS5, RHOJ, RHOU, RNF125, RPRM, RRAGD, RXRG, SACK1B, SALL4, SATB1, SCUBE3, SDK2, SELENOP, SEMA3A, SEMA3E, SEMA5A, SEMA6A, SEMA6D, SEPTIN3, SERPINI1, SESN3, SFRP1, SFRP2,
SLAIN1, SLC2A3, SLC35F1, SLC35F2, SLC38A5, SLC7A3, SLIT2, SLITRK4, SLITRK6, SNCA, SNRPN, SNX10, SOX2, SPINT1, SPINT2, SPP1, SRL, ST6GAL1, ST6GALNAC3, STK26, STK33, STMN2, SULF2, SULT1C4, SYT14,
SYT17, SYTL5, TAGLN3, TC2N, TFAP2C, THSD7A, TMEM88, TNC, TNFRSF21, TNIK, TRBC2, TSPAN18, UNC5D, VAT1L, VLDLR, WNK3, ZDHHC15, ZFP42, ZIC3, ZNF204P, ZNF334, ZNF391, ZNF423, ZNF702P, ZNF711
